# MECP2 KO MOUSE GSE8720 CREEDSID GENE 2414

Organism: Mus musculus
Source: Enrichr library TF Perturbations Followed by Expression
Set type: genes differentially expressed after knockdown, knockout, mutation or overexpression of the named gene
Resource: http://www.ncbi.nlm.nih.gov/geo/

Up-regulated or higher (200):
Dcc, Adgrl2, Akap12, Akap5, Aldh16a1, Amotl1, Appl2, Arhgap42, Bcl2, Bend5, Bex1, Bmper, Cacna2d3, Cavin2, Cda, Cdc14b, Cdh22, Cdr2, Cep290, Chd7, Chmp1b, Chn2, Cideb, Clic4, Cnn3,
Cntn4, Col25a1, Col4a1, Col4a2, Col5a1, Cpt2, Creb3l2, Csad, Csf2ra, Csgalnact2, Cst6, Cyp4x1, Dab1, Dact1, Dbp, Ddit4l, Dennd4c, Dscam, Dtwd1, Dusp28, Elovl5, Eno3, Exd1, Fam78a, Fat1,
Fbxl21, Fbxl4, Fgfbp3, Fig4, Flrt3, Focad, Fos, Fundc1, Gadd45a, Gcfc2, Gdpd3, Gemin7, Gfra1, Glra2, Glul, GPR89B, Gsg1l, Gtf3a, Hapln1, Homez, Hpcal1, Hs3st3a1, Igsf21, Inpp4b, Islr,
Itga6, Itih5, Itpkc, Kcna3, Kcne4, Kcnh5, Kctd10, Kdm1b, Kif26b, Lactb2, Ldhd, Lemd2, Letm2, Lhpp, Lpin1, Lrrc20, Lrrtm1, Lrrtm4, Maf, Matn2, Mboat2, Medag, Mgat5b, Mir425, Mirlet7b,
Mkrn3, Mlh1, Atr, Mss51, Myo1b, Napepld, Negr1, Nell1, Ngf, Ninl, Nnat, Nos1, Nsmce2, Ntng1, Nudt8, Olfm3, P3h3, Parn, Pcbp3, Pcdhb3, Pcdhb7, Pdk1, Peli2, Pex12, Picalm,
Pik3c3, Plch1, Pnck, Pnpla1, Ppp1r14c, Prdm8, Prkg1, Prkg2, Psmd1, Ptgds, Ptgr3, Ptpn3, Ptprf, Ptprg, Pxn, Rab31, Rab39b, Rab42, Rbm3, Rbms1, Rcn1, Rec8, Rell1, Rgs8, Rnf182,
RPS4XP3, Rxrg, Samd12, Sap30, Sat1, Septin1, Sh3gl3, Sirt1, Slc25a13, Slc36a4, Slit1, Slit3, Smco3, Smco4, Snx24, Srebf1, St8sia2, Stard10, Svbp, Swap70, Syce2, Syndig1, Synm, Tcap, Tcerg1l,
Tdp1, Tent5a, Tent5c, Tesk2, Tigd3, Timm21, Tmem132c, Tnni3, Top1mt, Trps1, Tshz1, Tspan14, Tspan2, TSPY26P, Ttc39a, Tuft1, Txndc16, Uxt, Wdr81, Zfp14, Zfp30, Zfp647, Zfpm2, Zmym6, ZNF483

Down-regulated or lower (245):
Gask1b, Igf1, Aarsd1, Rnd1, Serpine2, Ahnak2, Chrd, Kti12, Slc38a7, Kcnf1, Cdc42ep2, H2bc4, Scarb1, Gap43, Spon1, Plekhd1, Ndst2, Cygb, Lrrc4b, Scn3b, Cdh7, Ccdc107, Arl4a, Ydjc, Thumpd1,
Ly6e, Amn, Trpc6, Serpinf1, Dgka, Dusp14, Sh3bp1, Snca, Creld2, Cartpt, Coro1a, Mbd5, Zswim7, Ptger4, Tle2, Paqr4, Cirsr, Chd1l, Kmt2b, Doc2a, H2bc13, Agmat, Mir138-2, Adamts1, Gal3st1,
Lbr, Necab3, Adamts8, Nnmt, Cast, Ufl1, Nwd2, Mfsd1, Hpcal4, Zbtb42, Col11a1, Crlf3, Rbm19, Fam124a, Camk2n1, Ccdc59, Tnfrsf12a, Penk, Ildr2, Grm3, Zdhhc22, Wls, Abca2, Ephx2, Gng10,
Rarb, Card10, Th, Otud3, Mtmr11, Klhl14, S100b, Rpusd4, Arhgap22, Tmsb10, Rab36, Cdca8, Tspan4, Rrp12, Rcc1l, Slc7a3, Gda, Cd99l2, Irs4, Katna1, Phldb2, Jchain, Ppp1r1a, Shisa4, Fancl,
Sqle, Fgf11, Mctp1, Ryr1, Id3, Crip3, Sst, H4c3, Cgref1, Tonsl, Rras2, Ybx3, Pdhx, Vat1l, Crh, Tmem176b, Bag3, Bbs12, Rps6kc1, Fhad1, Synrg, Olfm2, Ctsz, Ar, Antxr2,
Wif1, Spp1, Zyx, Ctxn1, Ppcs, Fxyd6, Hacd2, Lxn, Klhdc8b, Rgs11, Slc29a2, Abhd14b, Cyp2s1, Pxdc1, Rab29, Cps1, Slc5a5, Slc25a17, Gsta4, Lrrc59, Rph3a, Smpdl3a, Tctn2, Slc67a2, Nefm,
Fbxw5, Pcdh19, Immp2l, Ndrg2, Crip2, Sipa1, Phgdh, Hopx, Ctxn2, Lix1l, Whr1, Tmem175, Gad2, Tgfb3, Unc5a, Tmem97, Ptgs1, Them6, Pafah1b3, L3hypdh, Rbm45, Tubb4a, Pcdh11x, Hrh3, Slc6a7,
Nr4a2, Bok, Selenow, Tpm2, Cks2, CKMT1A, Ddx4, Nrtn, Bbs2, Ctrl, Dpt, Rnf112, Kmt2a, Slc25a47, Pmm1, Rfc4, Npas1, Slc10a3, Cenps, Marchf4, Tlr1, Sertm1, Hsbp1l1, Trhde, Ier2,
Atg2a, Slc66a1, Nfix, Grin3a, Ptpn20, Col24a1, Efna3, Pgam2, Ankrd42, B3gnt9, Ebf4, Gatd1, Get3, Vgf, Atp7a, Fhl2, Ano8, Zscan22, Mlip, Cox7a1, Opn3, Siva1, Gab3, Morn2, Sult2b1,
Nudt1, Cabp1, Arf5, Gcdh, Syt2, Syt3, Unc13b, Cacnb3, Npy, Nefl, Fam81a, Rpa3, Epha10, Lgals1, Arhgdig, Hmg20b, Angptl6, Rtn4rl2, Pus7, H1f2

Study: GSE8720
